Nb1691 Mdm2-P53 Rg7388 Temozolomide GSE104917 1
Homo sapiens, Enrichr library RNAseq Automatic GEO Signatures Human

Study: GSE104917
Set type: genes differentially expressed between conditions of a GEO RNA-seq study

Up-regulated or higher (250):
TXNIP, CLSTN2, MYRFL, TREM2, LIN7A, PLCL1, RGS8, BP-2171C21.2, CROT, NRG1, EFCAB13, CBFA2T2, AHCYL2, PHLDA3, PLEKHG1, REV3L, SRGAP3, ZNF33B, ANKRD18A, APBA1, VAV2, SMIM10L2A, ICA1, PIK3IP1, IER5,
RPL6, MYO15B, BP-21264C1.1, LRRTM2, SESN2, FOXO3, PROX1, SERINC1, CDH10, BTG2, RTL6, NAP1L3, KCTD16, ZNF391, RP11-241F15.1, FBXW7, PTGER3, RIMBP2, MAMDC4, RPL31, BAX, GDF15, POTEC, FRMD5, RGL1,
CYB5D2, TSPAN8, NAP1L5, ADA2, VWCE, ZFHX2, SHISAL1, PTCHD4, ZNF605, SIGLEC14, ERCC6, TNFRSF10B, TRIM22, CACNA1E, DIRAS2, ISCU, SESN1, ATOSA, N4BP3, JAK3, SLC35E2B, FAM78B, PHPT1, AKAP6, PLEKHM3,
LIF, PLEKHA6, FBXO22, PDZD2, ZNF697, FBXO32, HHAT, CALD1, NECTIN4, DDB2, STEAP3, JPH4, XG, ANKRD33B, XPC, FRMPD1, UBE2H, CLCN5, NTPCR, ANKRD18CP, PPM1D, GJD2, SERPINB8, MYO1A, USP20,
FZD3, RAP1GAP2, SORCS2, RALGDS, SPIN3, ANKRD20A3P, SERINC3, PLXNB3, RPL17-C18orf32, PTGIR, DRAM1, PPM1L, MBLAC2, ASCC3, ZFYVE1, ZMAT3, EDA2R, CSGALNACT1, VSTM2A, KLHL24, SIGLEC5, SUSD6, LMBRD2, SHISA9, CHGB,
CPEB4, APOBEC2, TANC2, SMOC1, RBFOX1, SNX18P3, RGS16, PLCXD2, ARSD, AC097374.2, BX004987.1, PGBD4, CYP4F3, PLK2, CDC42EP3, CYRIA, IQSEC3, BTBD19, BTG1, CDH8, FDXR, INKA2, GCC2, TRIM55, TP53INP1,
ANKRD18B, ACSS3, TNFAIP1, KCNMB4, GNPTAB, INPP5D, PGPEP1, PTP4A1, CYP4F2, GDPD1, FNDC5, AKR1C1, LRATD1, PRTG, RAP2B, KCNJ6, FAXDC2, ARHGAP30, AMIGO1, DRAXIN, ZNF208, SDK2, ZNF195, TRAF4, FAS,
SRGAP1, FOXC1, RFX5, GOLGA1, PTPRM, ANKRA2, TAC3, HS6ST2, CATSPERG, RPL15, SOX4, DUSP4, AEN, CFAP70, GRAMD4, KCNN4, GADD45A, PSKH1, DCDC2, NOS1, ABCC9, GAS6, MOV10L1, KCNA2, PIK3R1,
VPS13C, ACTA2, CYFIP2, SYNPO, THAP2, EYS, PAK5, SULT1C4, ITPRIPL2, HS3ST4, PNPO, HSPA4L, MDM2, XPR1, SLC25A53, TAFA2, PTGFRN, DNAJB9, TOB1, NADSYN1, CADM2, AGRN, NFASC, RP11-392E22.9, IP6K3,
SULF2, ELAPOR1, ZNF862, RPL34, C22orf46P, USH1C, RP11-611O2.3, FRMPD2, PLPP6, IQCN, MMP24OS, NOVA2, GPR155, BACE1, BBC3, FGD4, NSG2, CDKN1A, PRCD, CYP4F12, PAK3, SLC8A3, KCNN3, RPS27L, RAB3B

Down-regulated or lower (250):
ACAA2, ACACA, ACAT2, ACTL6A, ADAMTS3, AIF1L, AKR1B1, ALG8, ALYREF, AMD1, ANAPC11, ANAPC7, ANP32A, ANXA5, APOO, ARPC1A, ASPH, ATP1B3, BANF1, BRIX1, C1QL4, CALM3, CALU, CASP7, CBX5,
CCT5, CDK2AP1, CDK4, CDKN2C, CEP20, CFDP1, CFL1, CHCHD2, CHCHD3, CHN1, CHPT1, CHRAC1, CLIC1, CNN2, COL24A1, COL4A1, CSRP2, CTCF, CYB5B, CYP51A1, DARS2, DBI, DDX46, DERA, DHCR24,
DHTKD1, DIAPH1, DKC1, DNAJC8, DOLPP1, EEF1E1, EIF2S2, EIF5, EIF5A, ELF4, ELOVL6, ENO1, ERLIN1, ETV1, FABP5, FADS2, FARSB, FBLN1, FH, FKBP3, FKBP4, GANAB, GCLM, GLUD1, GNB4,
GNG5, GNPNAT1, GPC6, GPN3, GRIN3A, H1-10, H2BC9, HDAC1, HDGF, HMGA1, HNRNPA2B1, HNRNPAB, HNRNPD, HNRNPM, HNRNPR, HNRNPUL1, HSD17B6, HSPA9, HSPD1, IDI1, IFT56, IGF2BP1, ILF2, IMMT, INF2,
IPO5, IQGAP1, ITGA4, ITGAE, JAM3, KATNA1, KDELR2, KIAA0319, KIF1C, KNOP1, LAS1L, LBR, LDHA, LDLR, LMO3, LMO4, LRRC59, LSM2, LYAR, MAP2K6, MAZ, MDC1, METAP1, MMAB, MPST,
MRPL18, MT2A, NAA50, NEFM, NELFE, NOLC1, NOP58, NPM3, NUCLEOLIN, NUDT1, NUP155, NUP188, NUP37, NUP43, NUP88, NUP93, OPN1SW, ORC3, PA2G4, PAICS, PALM3, PARP1, PCBP1, PFAS, PFN1,
PFN2, PGAM1, PGAM5, PHF5A, PIGA, PLP2, POLD2, POMT2, PPIA, PPP2R5D, PRDX3, PRDX4, PRPF4, PRXL2B, PSMA3, PSMB2, PSMC3, PSMD11, PSMD14, PTGES3, PTMA, PYCR1, QKI, RAB8A, RALY,
RAN, RHEB, RHOA, RPE, RPIA, RPN1, RPN2, RPS6KA3, SARNP, SART3, SCD, SEPTIN11, SET, SHMT2, SIGMAR1, SKP2, SLC1A5, SLC25A5, SLC39A8, SNRNP40, SNRPA, SNRPA1, SNRPB, SNRPD1, SNRPD3,
SNRPF, SNRPG, SORBS3, SPART, SPPL2A, SQLE, SRPK1, SRSF1, SRSF3, SRSF4, SRSF7, SSR3, SSRP1, STAC2, STAG1, STIP1, STT3A, SUMO2, SYNCRIP, TAF6, TBL1X, TCF3, TCP1, THRAP3, TMSB4X,
TNPO3, TPI1, TPM3, TPM4, TRA2B, TRAP1, TSEN15, TTC21B, TTLL4, TUBB6, TXNDC5, UCK2, UFD1, USP10, USP28, USP39, UTP4, VOPP1, WLS, XPO1, XRCC6, YBX1, ZEB2, ZNF395, ZW10
